# tyrphostin AG-825-1114

Organism: Homo sapiens
Source: Enrichr library Old CMAP
Set type: genes differentially expressed after treatment with a drug or compound
Resource: http://www.broadinstitute.org/cmap/

Up-regulated or higher (100):
ABCF2 AGBL5 ALDH1A3 ARFRP1 ATF3 CARS2 CCN5 CGREF1 CIAO1 CLTB CNN2 CORO1B COTL1 ECHDC2 EIF5 ETS2 FBXL15 FGFR3 FICD FTH1P5 GADD45A GCAT GFUS H2AC8 H2AJ
H2BC21 H3C2 HBEGF HCFC1R1 HEXIM1 HLA-G ICA1 ID2 ISG15 JUNB KCTD13 KHSRP KPTN LRP3 MAP4 MAP9 MIR22HG MSX1 MT1E MT1F MT1G MT1H MT1X MT2A MTSS2
MUTYH MYO19 NALF2 NCLN NENF NFKB2 NOC4L NSUN5P1 NXF1 P3H4 PABPN1 PCOLCE2 PEA15 PMAIP1 POFUT1 POLDIP2 PSMC3IP PTMS RAB26 RAD23A RASSF1 RBM3 RBM8A RPL23 RPS6KB2
RSL1D1 RSRP1 SAT1 SCUBE2 SH3BGRL3 SHARPIN SIGIRR SIKE1 SLC30A1 SMARCC2 SNHG20 SORBS3 TAF10 TAPBP TMEM183A TMEM80 TPMT TRAPPC6A TSC22D3 TSPYL2 TXNRD2 UAP1L1 WDR45 ZNF580 ZYX

Down-regulated or lower (100):
ADNP, AGO2, AMD1, AMIGO2, ANKRD49, ARHGAP12, ARID5B, ARL4A, B3GNT2, BAMBI, BANP, CASP8AP2, CDCA4, CDK7, CHD1, CHST15, CHSY1, CLDND1, CLK4, COIL, CROCCP2, DAAM1, DKK1, DOLK, E2F6,
EFNA1, EIF2AK3, FADD, FAM193A, FBXO34, GNA13, GPATCH2, GRHL2, GTF2E1, HILPDA, HMGXB4, IRS1, IRX5, KIAA0232, KIF20B, KMT5B, LEMD3, MDN1, MED17, MPHOSPH10, MSL2, NAA16, NACC2, NCK1, NRIP1,
NUP153, OSBPL11, PALB2, PHACTR4, PLK2, PNRC2, POLR3B, PUDP, PUM1, PUM2, RAB20, RASGRP1, REV1, REV3L, RLF, RNF111, RNF139, RSBN1, S100PBP, SEC24B, SENP2, SERTAD3, SETD5, SETX, SLC19A2,
SLC38A2, SMURF2, TAF5, TBK1, TIPARP, TLK2, TRIM32, TSKU, TYW2, UBE2G1, UGCG, USPL1, VANGL1, WDR47, WDR5B, ZBED5, ZBTB24, ZBTB5, ZC2HC1A, ZC3H4, ZCCHC8, ZIC1, ZNF217, ZNF443, ZNF85
